Organism: Homo sapiens
Source: Enrichr library LINCS L1000 Chem Pert
Set type: genes differentially expressed after treatment with a drug or compound
Resource: https://clue.io/

Up-regulated or higher (51):
- ACTG1 (actin gamma 1)
- ACTL7A (actin like 7A)
- ADRA2B (adrenoceptor alpha 2B)
- ADRB3 (adrenoceptor beta 3)
- ADSL (adenylosuccinate lyase)
- ALDOA (aldolase, fructose-bisphosphate A)
- APBA1 (amyloid beta precursor protein binding family A member 1)
- APOE (apolipoprotein E)
- ASRGL1 (asparaginase and isoaspartyl peptidase 1)
- ATAD2 (ATPase family AAA domain containing 2)
- ATG5 (autophagy related 5)
- ATP6V0E1 (ATPase H+ transporting V0 subunit e1)
- CARMIL1 (capping protein regulator and myosin 1 linker 1)
- CASKIN2 (CASK interacting protein 2)
- CLEC1B (C-type lectin domain family 1 member B)
- COQ8A (coenzyme Q8A)
- CORT (cortistatin)
- COTL1 (coactosin like F-actin binding protein 1)
- CRBN (cereblon)
- CYP2W1 (cytochrome P450 family 2 subfamily W member 1)
- DCAF10 (DDB1 and CUL4 associated factor 10)
- DENR (density regulated re-initiation and release factor)
- DHX9 (DExH-box helicase 9)
- DKK3 (dickkopf Wnt signaling pathway inhibitor 3)
- EDA (ectodysplasin A)
- GDI2 (GDP dissociation inhibitor 2)
- GMNN (geminin DNA replication inhibitor)
- GRM4 (glutamate metabotropic receptor 4)
- HEMK1 (HemK methyltransferase 1, mitochondrial release factors N(5)-glutamine)
- HSD17B11 (hydroxysteroid 17-beta dehydrogenase 11)
- HTR5A (5-hydroxytryptamine receptor 5A)
- INF2 (inverted formin 2)
- ING1 (inhibitor of growth family member 1)
- JUN (Jun proto-oncogene, AP-1 transcription factor subunit)
- MFSD1 (major facilitator superfamily domain containing 1)
- MGRN1 (mahogunin ring finger 1)
- NEU2 (neuraminidase 2)
- NOTCH1 (notch receptor 1)
- OR1D2 (olfactory receptor family 1 subfamily D member 2)
- P2RY2 (purinergic receptor P2Y2)
- PGGHG (protein-glucosylgalactosylhydroxylysine glucosidase)
- PRKAG2 (protein kinase AMP-activated non-catalytic subunit gamma 2)
- PTK2B (protein tyrosine kinase 2 beta)
- RGS9 (regulator of G protein signaling 9)
- SNCA (synuclein alpha)
- TCERG1 (transcription elongation regulator 1)
- TFDP1 (transcription factor Dp-1)
- TIPARP (TCDD inducible poly(ADP-ribose) polymerase)
- TMEM94 (transmembrane protein 94)
- TRIM13 (tripartite motif containing 13)
- UTP25 (UTP25 small subunit processome component)

Down-regulated or lower (43):
- ADAMTS2 (ADAM metallopeptidase with thrombospondin type 1 motif 2)
- ALDH18A1 (aldehyde dehydrogenase 18 family member A1)
- ANKRD36BP2 (ankyrin repeat domain 36B pseudogene 2)
- ANXA11 (annexin A11)
- AOX1 (aldehyde oxidase 1)
- APMAP (adipocyte plasma membrane associated protein)
- ATF5 (activating transcription factor 5)
- ATP8B4 (ATPase phospholipid transporting 8B4 (putative))
- BCAT1 (branched chain amino acid transaminase 1)
- BZW1 (basic leucine zipper and W2 domains 1)
- C2 (complement C2)
- CALU (calumenin)
- CDC14B (cell division cycle 14B)
- CENPC (centromere protein C)
- CPNE3 (copine 3)
- CPOX (coproporphyrinogen oxidase)
- CTNND1 (catenin delta 1)
- DAG1 (dystroglycan 1)
- DCUN1D4 (defective in cullin neddylation 1 domain containing 4)
- EED (embryonic ectoderm development)
- EIF5A (eukaryotic translation initiation factor 5A)
- EML3 (EMAP like 3)
- G3BP1 (G3BP stress granule assembly factor 1)
- GATA2 (GATA binding protein 2)
- GRN (granulin precursor)
- HFE (homeostatic iron regulator)
- HLA-DRA (major histocompatibility complex, class II, DR alpha)
- IL16 (interleukin 16)
- ITGA2B (integrin subunit alpha 2b)
- LHCGR (luteinizing hormone/choriogonadotropin receptor)
- MPP3 (MAGUK p55 scaffold protein 3)
- PIERCE1 (piercer of microtubule wall 1)
- PLXND1 (plexin D1)
- POP4 (POP4 ribonuclease P/MRP subunit)
- PPID (peptidylprolyl isomerase D)
- TLE1 (TLE family member 1, transcriptional corepressor)
- TMEM230 (transmembrane protein 230)
- UBE2L6 (ubiquitin conjugating enzyme E2 L6)
- XBP1 (X-box binding protein 1)
- ZNF862 (zinc finger protein 862)
- ZSCAN18 (zinc finger and SCAN domain containing 18)
- ZSCAN5A (zinc finger and SCAN domain containing 5A)
- ZSWIM1 (zinc finger SWIM-type containing 1)

Gene set: CPC006 SW948 6H-dl-pdmp-64.0
